Gene set: CLDN1
Species: Homo sapiens
Database: Harmonizome dataset CM4AI KOLF21J CRISPRi Gene Perturbation Atlas
Description: claudin 1. Tight junctions represent one mode of cell-to-cell adhesion in epithelial or endothelial cell sheets, forming continuous seals around cells and serving as a physical barrier to prevent solutes and water from passing freely through the paracellular space. These junctions are comprised of sets of continuous networking strands in the outwardly facing cytoplasmic leaflet, with complementary grooves in the inwardly facing extracytoplasmic leaflet. The protein encoded by this gene, a member of the claudin family, is an integral membrane protein and a component of tight junction strands. Loss of function mutations result in neonatal ichthyosis-sclerosing cholangitis syndrome. [provided by RefSeq, Jul 2008] (NCBI Entrez Gene Database, 9076)
Set type: gene perturbation
Association: gene-gene perturbation associations by differential expression of gene A following perturbation of gene B
Measurement: gene expression by RNA-seq

Increased expression (243):
PCDHA8, CDH5, NAB1, COLEC10, SLC26A9, XAF1, SERPINA10, KLRK1, CD19, IL22RA1, PKP1, CARD18, SLC6A1, DNAJC5B, OR2A7, CPNE6, HHEX, RAET1E, SLC22A10, SYCP2, TSSK4, TPBGL, SIX3, ENPP6, SKOR1,
TKTL1, CD68, OCSTAMP, LONRF3, S100A5, MISP, LRRC63, BHMT2, LGALS9, SPN, OIT3, ZNF324, SPNS2, PTGER2, AIFM3, DMRTC1B, LRG1, RSPO1, SSTR5, GIMAP2, SLC39A5, ARHGEF15, GCKR, RAPSN, ABCA4,
CIMIP2B, LTB4R2, PNLIPRP1, MYH6, VN1R1, FFAR1, ELOVL3, SPRR2A, C1QTNF9B, IQCF3, ADRB3, OTOS, ANGPTL8, GGTA1, SPMIP9, SPATA31H1, LY6S, H3C14, CALHM4, GSTT4, H1-8, CATSPERZ, SPACA9, GK3, ADRB1,
SAG, OR2L2, TFEB, CXCL11, C10orf67, NR1I3, LIX1, FCGR2A, TNFRSF18, PTGDR2, LGALS7B, MYOC, SPDYC, FOXI2, MYEOV, WNT16, TBX10, ATP4B, ABCA8, GATA6, FAM107A, HNF1A, HNF1B, LRRC71, PTPRQ,
TCF21, SPATA4, HUS1B, SNX32, POU2AF1, TTC9B, IFNL4, LMOD2, PPP1R14C, TIPE2, THBD, NPFFR1, F2RL3, GOLGA6D, PLA2G4E, APOH, GAL3ST2, CCDC152, AKR1B15, SYNE3, KCNS2, CLRN2, HSPA1L, CYP1A1, PATE4,
SST, IGF2, CYP2D6, NYX, NOTCH3, GPR150, CASQ1, CNR2, LMX1B, CNGB1, NPY2R, BTG4, TRIM7, SH2D1B, BCL2L15, CFAP47, EBF3, IL9R, OCM, ITGB2, SLC17A8, HTR1B, DMRT1, NOBOX, LHX5,
GOLGA8T, CD8B, PRG2, SLITRK6, FUT6, HRK, NFE2, CHRM1, PSD2, DSPP, FAM81B, HHIPL2, SMCO1, LPAR5, ZNF534, BIN2, ST18, PADI4, PTPN7, TMEM86A, TDO2, FAM9B, LOXL4, MRPL1, FSTL3,
C11orf86, LGR5, OR52N2, RSPO2, HNRNPM, PDE4A, PUS7, SINHCAF, MPPED2, EDIL3, SLC10A1, NADSYN1, GOLT1B, PRPF8, NIPSNAP3B, CDCA7L, ZNF574, GNAI3, CUL7, CEPT1, RASSF9, YPEL2, LCLAT1, SFXN3, DMAC2,
CDV3, RNF41, CSMD3, KLK4, LARP6, SCARF2, ARHGEF7, GPAT2, BRF1, IKZF2, STX19, TMEM184C, RFFL, PEX1, FBXO24, PRAF2, PMS1, SLMAP, PIK3CA, DPP4, ZBTB14, SYMPK, FAM149A, TNFSF13, ZFP36,
ING3, ZNF529, KIAA1549, RNF152, TCIRG1, TBCC, H4C16, SYTL2, ZNF785, LMAN1, ATXN1, SPP1, GPBP1, GOLGA2, RNF34, RET, RAB29, TTYH1

Decreased expression (124):
AP2A1, ACTA1, HCN3, CAPN3, CHP2, FBXO27, SULT6B1, TMC8, FGF9, GPAT3, EBI3, SSTR1, PRCD, PADI3, RLN1, MOGAT3, AVPR1B, IL1R1, TSGA10IP, NKX3-1, IZUMO3, NOD2, CD300A, MYOM2, GSG1,
PTGDR, FAIM2, PRH2, MEPE, ARHGAP20, OR56A4, CSP2, EDN1, EFCAB3, MOG, NACA2, TTYH3, TRHR, ADAMTS15, ZNF624, CCNF, ABHD14A, GSK3B, CENPC, TSPOAP1, OLA1, PIN1, PLEKHA7, NINL, SLCO1B1,
C19orf73, BTBD19, H2BC10, CDK2AP1, ZNF576, RNF185, DIABLO, SOX5, MMADHC, N4BP2, SPG21, REC114, C5orf47, SSR4, ARHGAP29, POLE2, KIF22, SPATS2L, RASAL1, CENPL, FICD, GEMIN6, ARMC3, ALG2, DDX39B,
ZNF888, CROCC, NTAQ1, CLUL1, TFIP11, RRP1, FBXW7, FRMPD4, ZDHHC12, SERF1A, KNOP1, CCND1, DARS2, SLC25A27, NFU1, OLFM1, CASKIN2, CSTB, PIMREG, CCR10, MSI2, JAK1, SUPT20H, MTERF4, SLC25A35,
SLC22A3, GALNT8, CASP7, ANK2, FAAP24, PHETA2, CFAP210, MT1G, BCS1L, EHD1, SMOC1, MEOX2, HSF1, GRID1, STAT4, TIMM13, CDK12, FARSA, TRMT1, GPS2, TIPARP, TEX11, GPSM3, ZNF689
